CPC006 SNUC4 6H-BRD-K56343971-10.0
Homo sapiens, Enrichr library LINCS L1000 Chem Pert

Set type: genes differentially expressed after treatment with a drug or compound
Resource: https://clue.io/

Up-regulated or higher (69):
ABCF2, ACSM1, ADCY2, ADH5, ADI1, AGAP2, APOOL, ASB4, ASRGL1, ATP6V0E1, ATXN1, BABAM2, C2CD5, CAMLG, CD164, CDC14B, CDH3, CEP97, CHD1L, CMAS, COLQ, COPS7B, COPS8, CROCC, CRY2,
CYLD, DOCK6, DPT, DYNC1LI2, EDA2R, EFNB2, ENPP1, EPS8, EWSR1, FAM184A, FBXO9, FPR2, GJD2, GOLGA2, GRID2, GSTZ1, ITGB3, JADE2, JAK3, LGALS8, LIN7C, MTCL1, NCK1, NPBWR2, NPR2,
NR2F6, NR3C1, NUP188, OGFOD3, OGFRL1, PIN1, PMP22, PMPCA, PNLIPRP2, PPP1R14B, QKI, RGS5, RPL18, SFN, SLC27A3, SNCA, ST3GAL6, SYT11, TRIM13

Down-regulated or lower (61):
- CD44 (CD44 molecule (IN blood group))
- PDPK1 (3-phosphoinositide dependent protein kinase 1)
- TASP1 (taspase 1)
- MIA2 (MIA SH3 domain ER export factor 2)
- NTRK2 (neurotrophic receptor tyrosine kinase 2)
- UBE3C (ubiquitin protein ligase E3C)
- ART3 (ADP-ribosyltransferase 3 (inactive))
- NRG1 (neuregulin 1)
- CEP72 (centrosomal protein 72)
- IFT81 (intraflagellar transport 81)
- VIPAS39 (VPS33B interacting protein, apical-basolateral polarity regulator, spe-39 homolog)
- ACTB (actin beta)
- PCBD1 (pterin-4 alpha-carbinolamine dehydratase 1)
- ZSCAN2 (zinc finger and SCAN domain containing 2)
- KCTD12 (potassium channel tetramerization domain containing 12)
- PGRMC1 (progesterone receptor membrane component 1)
- KCNG1 (potassium voltage-gated channel modifier subfamily G member 1)
- GYG2 (glycogenin 2)
- ABHD2 (abhydrolase domain containing 2, acylglycerol lipase)
- KRT6B (keratin 6B)
- APOE (apolipoprotein E)
- MAP3K7 (mitogen-activated protein kinase kinase kinase 7)
- ST8SIA3 (ST8 alpha-N-acetyl-neuraminide alpha-2,8-sialyltransferase 3)
- BSPRY (B-box and SPRY domain containing)
- LILRB3 (leukocyte immunoglobulin like receptor B3)
- HFE (homeostatic iron regulator)
- CTAGE11P (CTAGE family member 11, pseudogene)
- DSG2 (desmoglein 2)
- TGFB1 (transforming growth factor beta 1)
- APOA1 (apolipoprotein A1)
- BORCS6 (BLOC-1 related complex subunit 6)
- KIF17 (kinesin family member 17)
- CDC14A (cell division cycle 14A)
- AOX1 (aldehyde oxidase 1)
- ZNF862 (zinc finger protein 862)
- PYY (peptide YY)
- ZNF91 (zinc finger protein 91)
- ATAD2 (ATPase family AAA domain containing 2)
- RENBP (renin binding protein)
- CBX8 (chromobox 8)
- SKIC2 (SKI2 subunit of superkiller complex)
- CDC25B (cell division cycle 25B)
- ARHGAP28 (Rho GTPase activating protein 28)
- CD320 (CD320 molecule)
- GGCX (gamma-glutamyl carboxylase)
- ANKRA2 (ankyrin repeat family A member 2)
- B9D2 (B9 domain containing 2)
- TDRD3 (tudor domain containing 3)
- CEBPZ (CCAAT enhancer binding protein zeta)
- NREP (neuronal regeneration related protein)
- FOXD2 (forkhead box D2)
- CHMP6 (charged multivesicular body protein 6)
- CLCNKB (chloride voltage-gated channel Kb)
- TCEA2 (transcription elongation factor A2)
- CCHCR1 (coiled-coil alpha-helical rod protein 1)
- FKBP4 (FKBP prolyl isomerase 4)
- ZNF821 (zinc finger protein 821)
- CLEC7A (C-type lectin domain containing 7A)
- EML3 (EMAP like 3)
- NPM1 (nucleophosmin 1)
- CA12 (carbonic anhydrase 12)
